# MED13

Organism: Homo sapiens
Source: Harmonizome dataset CM4AI KOLF21J CRISPRi Gene Perturbation Atlas
Set type: gene perturbation
Association: gene-gene perturbation associations by differential expression of gene A following perturbation of gene B
Measurement: gene expression by RNA-seq

mediator complex subunit 13. This gene encodes a component of the mediator complex (also known as TRAP, SMCC, DRIP, or ARC), a transcriptional coactivator complex thought to be required for the expression of almost all genes. The mediator complex is recruited by transcriptional activators or nuclear receptors to induce gene expression, possibly by interacting with RNA polymerase II and promoting the formation of a transcriptional pre-initiation complex. The product of this gene is proposed to form a sub-complex with MED12, cyclin C, and CDK8 that can negatively regulate transactivation by mediator. [provided by RefSeq, Jul 2008] (NCBI Entrez Gene Database, 9969)

Increased expression (236):
HPR, FGD2, NANOS3, CD209, MAGEA9, CRB1, FOXA2, SSTR1, AZGP1, SIGLEC9, MUSK, CARD18, GCLM, CLDN2, TLE4, PCDHA2, IL12RB1, EFHB, CYP26C1, FAM3D, TAS2R5, INHBC, MYBPHL, OPRL1, GRIA2,
UMODL1, KCNE2, CPB2, SYCE3, SOWAHB, ATOH1, MYO1G, OR4D9, SP3, HMX3, SMIM5, SPNS2, GYPB, ADAD2, TAL1, SPRR1B, SUSD2, ADGB, NRROS, HAS1, FSCN2, MS4A15, ABCA4, CATSPERH, CHCT1,
GARIN1A, LORICRIN, H2BC1, GIPC3, OR6N1, OTOF, ST6GALNAC2, LTB4R2, CD300LF, DNAAF6, CCDC197, CSNK2A2IP, SPMAP2L, LITAFD, LY6S-AS1, H4C14, MINDY4B, H3C3, LHFPL7, CLEC20A, CPHXL, PNLIPRP1, TRPC7, SAMD11, BLNK,
C7orf57, CLDN22, CCR8, MIA, AWAT1, TLR1, IL6, ZIC4, ABCB11, MS4A5, TCERG1L, FIMP1, PKD2L1, APOBEC3H, PIRT, GC, XKRX, LY6K, SELL, NDP, TMEM235, THTPA, PCDHGB4, TREH, EID2B,
CYS1, C22orf42, TMIGD2, AK8, IFITM5, CCL15, HRCT1, PHF12, ACKR3, MRPL18, C5AR2, FBXO40, C16orf78, GAL3ST2, FNDC8, POF1B, CDC20B, DEFB107B, ZNF703, QNG1, NOG, CTAGE9, BPIFB2, DNAJB13, PRM1,
PLSCR5, WFDC9, KCNK9, SLC6A17, HKDC1, FSHR, TBX1, TAS2R46, KCTD4, RGS8, ALDH3A1, POPDC2, NLRP6, MYADML2, NLRP8, IRX3, CLEC2B, CASQ1, DBH, SRD5A2, ART1, WAC, GFI1B, IFNE, PSG9,
POTEI, GPBAR1, CALR3, CLCA2, APOL3, TRPM5, CLCNKB, OCM, CARNS1, C10orf90, SIGLEC15, IP6K3, NT5C1B, TMPRSS13, LRRC49, CPED1, HAS2, SMURF2, ZNF101, GLI1, MYO9B, CSDC2, RIN1, RNF123, DHPS,
AMER3, PSMB2, SGSH, DNAJC5G, PRB3, EMILIN2, COL26A1, RSKR, PLEKHA5, INSM1, DDX4, TMEM68, ZNF557, CHKA, OR2A42, CCDC141, NBEAL1, POLE, GDPD4, ZNF37A, ZRANB2, TMEM238, PTPN12, KAT2B, ABHD3,
ZNF33B, SPPL3, ZNF570, CUL4B, MROH9, PHLDA1, HNRNPR, ETNK1, RPL10A, B9D2, YAP1, MOGS, ANAPC15, HIGD2A, DEPDC5, GPM6B, BAZ2B, UBE2Z, CLBA1, LIX1L, FAM186B, SEC24A, GTPBP2, ATP5PD, TMEM237,
EML1, RGS6, NCKAP5L, IGFBP2, PER1, NSMCE2, FSIP1, RNF41, MMGT1, ATP1A2, METTL2A

Decreased expression (121):
- BGLAP (bone gamma-carboxyglutamate protein)
- HSBP1L1 (heat shock factor binding protein 1 like 1)
- ATP10B (ATPase phospholipid transporting 10B (putative))
- GNA14 (G protein subunit alpha 14)
- MED13 (mediator complex subunit 13)
- SLC38A6 (solute carrier family 38 member 6)
- LAGE3 (L antigen family member 3)
- MYO7A (myosin VIIA)
- PSMB3 (proteasome 20S subunit beta 3)
- TRANK1 (tetratricopeptide repeat and ankyrin repeat containing 1)
- CD38 (CD38 molecule)
- STAB1 (stabilin 1)
- ITGBL1 (integrin subunit beta like 1)
- CCDC154 (coiled-coil domain containing 154)
- OR2A5 (olfactory receptor family 2 subfamily A member 5)
- SERPINE1 (serpin family E member 1)
- TOMM20L (translocase of outer mitochondrial membrane 20 like)
- PRSS36 (serine protease 36)
- SLC15A5 (solute carrier family 15 member 5)
- ASCL3 (achaete-scute family bHLH transcription factor 3)
- LRRIQ4 (leucine rich repeats and IQ motif containing 4)
- BRINP3 (BMP/retinoic acid inducible neural specific 3)
- TNFAIP6 (TNF alpha induced protein 6)
- IL2RA (interleukin 2 receptor subunit alpha)
- CA1 (carbonic anhydrase 1)
- ZNF804B (zinc finger protein 804B)
- TNFSF10 (TNF superfamily member 10)
- TPH1 (tryptophan hydroxylase 1)
- CHRNB2 (cholinergic receptor nicotinic beta 2 subunit)
- PCDHB10 (protocadherin beta 10)
- PLN (phospholamban)
- ADCY9 (adenylate cyclase 9)
- CYFIP2 (cytoplasmic FMR1 interacting protein 2)
- CER1 (cerberus 1, DAN family BMP antagonist)
- PVALEF (parvalbumin like EF-hand containing)
- ALX4 (ALX homeobox 4)
- LIPT2-AS1 (LIPT2 antisense RNA 1)
- ANO3 (anoctamin 3)
- CCNI2 (cyclin I family member 2)
- CRACDL (CRACD like)
- RASD1 (ras related dexamethasone induced 1)
- CLDN5 (claudin 5)
- DQX1 (DEAQ-box RNA dependent ATPase 1)
- IL21R (interleukin 21 receptor)
- SP100 (SP100 nuclear body protein)
- KLF1 (KLF transcription factor 1)
- SMIM17 (small integral membrane protein 17)
- ANKRD18A (ankyrin repeat domain 18A)
- NLGN4X (neuroligin 4 X-linked)
- INPP5D (inositol polyphosphate-5-phosphatase D)
- PHC1 (polyhomeotic homolog 1)
- BLOC1S4 (biogenesis of lysosomal organelles complex 1 subunit 4)
- MRM3 (mitochondrial rRNA methyltransferase 3)
- ZNF442 (zinc finger protein 442)
- KHK (ketohexokinase)
- MET (MET proto-oncogene, receptor tyrosine kinase)
- STAU1 (staufen double-stranded RNA binding protein 1)
- PAQR8 (progestin and adipoQ receptor family member 8)
- MAP1S (microtubule associated protein 1S)
- REXO1 (RNA exonuclease 1 homolog)
- NDNF (neuron derived neurotrophic factor)
- RPGRIP1 (RPGR interacting protein 1)
- FAM124A (family with sequence similarity 124 member A)
- PNKP (polynucleotide kinase 3'-phosphatase)
- SHISA4 (shisa family member 4)
- COMMD1 (copper metabolism domain containing 1)
- TFCP2L1 (transcription factor CP2 like 1)
- TRIP10 (thyroid hormone receptor interactor 10)
- MYO3B (myosin IIIB)
- DPP6 (dipeptidyl peptidase like 6)
- COQ9 (coenzyme Q9)
- AIF1 (allograft inflammatory factor 1)
- SCN1B (sodium voltage-gated channel beta subunit 1)
- SOWAHD (sosondowah ankyrin repeat domain family member D)
- KLHL42 (kelch like family member 42)
- MMP24 (matrix metallopeptidase 24)
- SBNO2 (strawberry notch homolog 2)
- EVI5L (ecotropic viral integration site 5 like)
- POLR3D (RNA polymerase III subunit D)
- IQCH (IQ motif containing H)
- MYEF2 (myelin expression factor 2)
- USP9X (ubiquitin specific peptidase 9 X-linked)
- BLM (BLM RecQ like helicase)
- PPP1R3D (protein phosphatase 1 regulatory subunit 3D)
- AGO4 (argonaute RISC component 4)
- TERF1 (telomeric repeat binding factor 1)
- GLRX3 (glutaredoxin 3)
- BMERB1 (bMERB domain containing 1)
- DLL3 (delta like canonical Notch ligand 3)
- ATG13 (autophagy related 13)
- PEAK1 (pseudopodium enriched atypical kinase 1)
- NEIL3 (nei like DNA glycosylase 3)
- PTPRN (protein tyrosine phosphatase receptor type N)
- KRT18 (keratin 18)
- TEX264 (testis expressed 264, ER-phagy receptor)
- CDC16 (cell division cycle 16)
- PLS3 (plastin 3)
- FAM228B (family with sequence similarity 228 member B)
- ZNF326 (zinc finger protein 326)
- PER2 (period circadian regulator 2)
- HINT1 (histidine triad nucleotide binding protein 1)
- BTF3 (basic transcription factor 3)
- ARHGAP9 (Rho GTPase activating protein 9)
- SEZ6L (seizure related 6 homolog like)
- PCNT (pericentrin)
- ETF1 (eukaryotic translation termination factor 1)
- HDAC6 (histone deacetylase 6)
- LCA5L (lebercilin LCA5 like)
- TRIM6 (tripartite motif containing 6)
- ARFIP2 (ARF interacting protein 2)
- KCNIP4 (potassium voltage-gated channel interacting protein 4)
- IDH3G (isocitrate dehydrogenase (NAD(+)) 3 non-catalytic subunit gamma)
- AP4B1 (adaptor related protein complex 4 subunit beta 1)
- SORBS2 (sorbin and SH3 domain containing 2)
- INSIG1 (insulin induced gene 1)
- CYCS (cytochrome c, somatic)
- ZNF644 (zinc finger protein 644)
- VPS33A (VPS33A core subunit of CORVET and HOPS complexes)
- CPNE4 (copine 4)
- DTYMK (deoxythymidylate kinase)
- TPM1 (tropomyosin 1)
